Screen: Cell-essential genes in COLO 741
Species: Homo sapiens
Database: BioGRID ORCS
Description: The 33 cell line GeCKOv2 dataset from PMID:27260156 was re-analysed using the CERES method in PMID:29083409 and this CERES dataset was loaded into ORCS. To identify gene hits at an FDR < 0.05, ORCS estimated FDRs for the CERES GeCKOv2 dataset using customized gold-standard positive and negative sets of genes. The custom positive set included genes essential in at least 90% of cell lines in both the CERES Avana dataset (PMID:29083409) and the 10 cell lines included in Bertomeu et al. (PMID:29038160). The custom negative set included genes essential in zero cell lines from one of the two datasets and in <=10% of the other dataset. Genes scoring among the top 1,500 in >10% and at least two cell lines in either of the following three studies were further filtered from the negative set: PMID:27260156, PMID:27760321, PMID:28162770.
Cells: COLO 741 (Colorectal Cancer Cell Line)
Setup: Timecourse, 21 Days
Phenotype: cell proliferation
Library: GECKO v2 (CRISPRn, knockout, Cas9)
Format: Pool, negative selection
Genes scored: 17627
Analysis: CERES
Hit criterion: Score.2 (FDR) < 0.05
Study: Aguirre AJ (2016), PMID 27260156

Hits (1732):
MYC, BUD31, CCNA2, HNRNPU, ATP6V0C, AFM, RPS19, MED30, RPL9, GAPDH, RPL34, POLR2D, ASH2L, FBL, CTDP1, RPL3, KPNB1, NOP16, POLR3A, MAD2L1, RPL32, RAN, ZFP82, PRPF19, PSMB5,
AFG2A, SFPQ, DHX15, ISY1, GEMIN5, HSPA8, ANAPC4, SMU1, RPL24, PSMB4, PCNA, LSM11, EIF2B2, DARS1, SF3B1, POLE2, LONP1, RPL12, PTPMT1, CDC23, RNPS1, IMP4, NDOR1, PSMB7, RPLP0,
TCP1, PLK1, GBGT1, EIF6, BRF1, ORC6, UBE2I, CTAGE8, CCT4, PSMA6, CDC20, RACK1, DBR1, SF1, RPL37A, RPL38, WDR70, WDR74, POLR2C, PRPF38B, RPS11, NELFB, INTS8, RPL18, SCD,
PPP4C, SPATA31A7, SNRPF, PSMD12, EIF3I, DHDDS, WDR82, UBL5, NUTF2, RFC5, POLR3H, CDC16, PSMA5, VPS28, CHEK1, ISG20L2, RPF2, VCP, RPL8, RPL37, NOP58, RRM2, HAUS1, CIAO2B, INTS6,
GTPBP4, HARS1, SF3B5, PMPCA, TNFRSF13C, RPS20, ENO1, ECD, TRAPPC1, SNRNP25, RPL23, BARD1, RBM39, PES1, ATP6V1B2, WDR43, PSMB3, EIF2S1, WDR12, RMP64, HAUS3, ALDOA, HINFP, RPL30, BIRC5,
EIF3D, AK6, NIPBL, RPS5, ERH, PABPN1, CPSF2, RPL13A, SNRPD1, GMPPB, CCT8, DTYMK, SART3, PSMD14, CLEC18C, SPC24, NFS1, RUVBL1, ALG2, AGAP6, DUT, NUP93, NCAPG, NHLRC2, RPL13,
GOSR2, NLE1, PSMD8, NUCLEOLIN, LSM2, CRCP, DDX41, YARS1, CDC7, POLR2E, GFER, PCBP2, RPS18, VPS25, COPA, RPS23, POLR2K, IARS1, SMC2, ATL2, SNRNP27, NAA30, EIF2B4, TMA16, PRPF8,
YY1, PSMD1, RPS24, ARMC7, SMC6, NUP85, IPO13, ANAPC5, NUDT21, TRMT5, PSMB1, CDC45, SRSF3, UPF1, ORC1, OSGEP, RPS13, GRPEL1, LSM7, SNRPA1, RCC1, RPS15A, SRSF1, GTF3C1, GOLGA8N,
ELP6, AURKA, SRP9, RPL11, TAF1B, NFYC, WDR55, POLR2L, RAD21, NOP2, PPAN, GTF3C4, NIP7, HEATR1, TICRR, METTL1, ANAPC2, HSPA5, SNW1, GPN3, MRPS21, TUBB, GINS3, NAE1, POLR3K,
SF3B4, SNRPC, POLR1E, E4F1, TONSL, TUBGCP4, UBE2M, RPP21, TP53RK, SBNO1, HJURP, CENPW, PSMD7, NOL6, CPSF3, XAB2, HMGCS1, CHMP2A, TRAPPC8, THOC3, FARSB, POLR3E, POLR2I, ARIH1, PSMB2,
PGAM1, PABPC1, MARS2, DDX21, HAUS4, VPS4A, FNTB, DNM2, SMC5, PRPF40A, AASDHPPT, RPL6, SRSF2, WDR33, CCT2, NOB1, FARSA, DHX9, RFC3, SKP1, ST20-MTHFS, IL1B, TOMM22, TAF8, U2AF2,
GAR1, RNMT, NOP56, TXNL4A, SLC7A6OS, SENP6, PHAX, RPL36, TBCC, HSPE1-MOB4, RSL1D1, ACTL6A, HNRNPK, PSMA3, DAD1, CENPE, TRMT112, RBX1, COPS4, KARS1, CENATAC, SMC3, DCAF13, RPL7A, IARS2,
AP2S1, NCBP1, SKA1, RRP9, TPX2, PFDN2, BUB3, EXOSC2, SOD2, EXOSC10, GLE1, TINF2, PHB2, CDCA8, NRF1, CDK1, ECT2, DHX8, LRR1, ELP1, UTP3, EIF2B5, WDHD1, POLR1C, BRD4,
RPS28, EXOSC6, POLR1F, COPB2, RBM25, NSMCE3, RTCB, PDCD2, TBP, ABT1, PSMA7, NIFK, RPL26, GNB1L, ISCA2, DROSHA, PPP1CB, DDX49, CMPK1, AGAP5, NVL, POLR1H, USPL1, ATP6V1G1, RPL7,
RPL19, RPS10, TSR1, EIF4A3, TRAIP, CUL2, PSMC3, MRPL18, TUBA1B, RPA2, PRELID3B, CIAO1, PRIM1, BCAS2, NUP35, SRSF10, UTP20, CSTF1, LARS1, SPDL1, KNL1, EIF5, DYNC1H1, RPS8, PRPF6,
RBBP6, SCAP, TPI1, ACTR6, SS18L2, NAA25, NSMCE1, PDRG1, SNRPG, KIF23, U2AF1, ELOB, WDR3, SYMPK, MAPK1, SMARCA5, HSCB, SSU72, TOP2A, RPL4, RBM14, RBBP4, GNL2, DMAP1, PTMA,
LETM1, CENPL, CTU1, NPAT, HNRNPC, DDX24, RAD9A, GNL3, POLR1B, MCM4, UBA2, ELP5, RUVBL2, PCID2, MED21, THAP1, MSTO1, LIN37, GINS1, METTL14, ATP6V0D1, NUF2, DHFR, RABGGTB, MAX,
RPA3, USP7, RPP38, HNRNPH1, NPLOC4, GUK1, UBE2N, MIS12, GTF2A2, NMD3, ANAPC10, RSL24D1, RRP15, RPL31, DNLZ, RPS3, DDX20, MCM6, RPL15, FXN, DIMT1, PDCD11, EIF1, ARFRP1, IMP3,
PSMC4, URB1, DHX33, CHMP6, PA2G4, DDX56, MED11, COA7, NSF, MRPL53, NEDD8, TUBG1, UBA52, RANGAP1, NCAPG2, UFD1, SEC61A1, MED8, PRMT1, SRRM2, LSM8, POLD3, WDR1, BDP1, NSMCE2,
SNAPC2, SRP54, RAE1, TBC1D3F, NOL8, KAT8, ELP2, RPS27, RFC4, RMP24, H2AC12, HEATR3, NUP133, PWP2, PRPF4, RPL35, CSTF3, TUT1, SOD1, SLC39A10, PFDN5, DDX59, PFDN6, KANSL2, DNAJA3,
SMNDC1, TRIAP1, WDR59, TTF1, SUPT6H, TXN, SRM, EIF2B1, TSG101, SRRT, SRSF7, SNRPD3, SARS1, SPC25, TMED2, ARL2, NAA20, NUS1, DCTN5, ACSL3, POLR3B, EIF3B, RRAGA, MCM3AP, SHQ1,
ZNF84, RARS2, VPS72, PRPF38A, HYOU1, SMC4, EBNA1BP2, UQCRC1, DDX46, DDX27, RPP14, CDK9, EFL1, PPP1R12A, PCF11, RPL29, CDK2, ATP2A2, INTS13, COASY, NUBP1, NOP10, MDM2, HSPA9, GGPS1,
RPL14, VRK1, STX18, SLC25A3, SRSF11, MTOR, NDC80, INTS2, PCDHGA4, RRM1, ERCC3, GPS1, SRP19, BANF1, SEH1L, DHPS, NOP14, MIS18A, RPA1, KIF11, POLD2, GINS4, FDX2, KIF18A, CTCF,
NOM1, RRS1, YKT6, UBR4, CDC27, NXF1, EIF3H, CHMP7, CDIN1, COPS3, INCENP, PPIL2, ACO2, EXOC7, PPP1R10, NUP160, CEBPZ, GTF2B, DHX38, RIF1, SREK1, RBBP5, PCBP1, SNRPB, LTV1,
NFYB, YEATS4, LSM4, CKAP5, EIF3J, ZMAT5, COPS8, MFAP1, USP39, RPL27, NUP155, ZNF830, MRPL57, NRDE2, COPE, RPS21, EIF3A, MCM5, KTI12, KIF14, PMPCB, EXOSC8, CHORDC1, INTS15, CWC22,
CDIPT, CAPZB, LARS2, MASTL, VHL, TRAPPC11, PUF60, PHB1, CFAP20, CDC123, COQ4, RAD51, RBM42, DHX36, POTEG, TBL3, DNAAF10, PELO, PSMC5, QARS1, SUPT16H, SRSF6, TIMM29, PPWD1, STRAP,
HUS1, TBCA, ZCCHC9, ATP6V1H, DDX6, CCNH, BRAT1, TSEN54, DPAGT1, EEF1B2, SPCS3, TRAPPC3, RPLP2, RPL35A, GTF3C3, PTPN23, PTTG1, EMC6, EIF4E, RPS16, UTP18, RNF4, RPF1, NOC4L, EXOC8,
DDX55, CDT1, NELFCD, EP400, YBX1, PSMD4, DDX42, ABCE1, SON, XRCC5, TSEN34, DIS3, MED17, BORA, INTS9, RBM8A, GPATCH4, RPS26, VMA12, AGO1, PEDS1, XRN1, RNGTT, RPS25, RBM17,
EIF5B, SOX10, SDAD1, RPS29, IDH3A, PPP2R1A, ELOA3BP, EXOSC4, MED10, ARPC3, COQ2, DDX10, WDR18, KRR1, TEDC1, PSMC6, SYS1, DONSON, RPL27A, DYNC1I2, TPT1, UTP25, NUP62, CDK12, SGO1,
DBF4, PTPA, INTS3, PSTK, ATP1A1, MAK16, SF3A3, RIOK1, RRP36, XPO5, MYLIP, TRIR, SNRNP70, NDUFAF3, DPH3, NPIPA5, NGDN, VPS33A, ATP1B3, VPS29, SETD1A, ATP5F1B, TFRC, DDB1, MRPS24,
TAF5, PNO1, NCAPH, AIRIM, SNU13, ATP5ME, EXOSC1, MRPL40, SRCAP, HSPA14, HSPE1, TOMM20, EXOSC5, SUPV3L1, IK, NAA50, CDC73, WARS2, MDN1, POLR2B, MCM2, IDI1, BMS1, RBM22, PPP6C,
TUBE1, POLD1, MRPL23, NELFA, ACTR3, TARDBP, VMP1, KIN, PHF12, DOCK7, EEF2, ZBTB35, CCT5, GPN2, SNRNP35, CENPM, HNRNPL, UFM1, PRPF31, UBA5, VPS13D, MIOS, RPS12, NUP107, HECTD1,
ASCL4, POC1A, NOL11, CSNK1A1, ALG1, COPS6, RPL7L1, YIPF4, ARPC4, WDR75, PREB, EXOSC7, PSMG4, CIAO3, NUP153, SUDS3, RPL5, MED6, SOHLH2, TUBGCP6, WDR7, NDC1, RANBP1, RPL28, GTF2H2C,
WDR77, SASS6, CARS2, MARCHF5, NUP54, FTSJ3, NDUFB10, CHMP3, CENPH, IST1, CCT3, THAP12, TCOF1, PSMD3, PPM1G, GSPT1, TIMM23, COG1, BUB1B, PSMC2, POLRMT, RBM14-RBM4, HMGCR, CCDC59, EIF2B3,
POLR2F, SSB, SPOUT1, CCND1, KANSL1, ESPL1, TEX10, SAP130, ALG11, TANGO6, MCM7, CTU2, LSM3, PPRC1, TTK, PPP1R8, MRPS16, PPIL1, MRPS23, ATP6V0B, RPAP2, SAR1A, TUBGCP3, LAMTOR3, PSMA1,
ZBTB17, SEMA6B, ELAVL1, TRAPPC4, VARS1, UBA3, ICE1, WDR83, NDUFS5, EXOSC3, KANSL3, USP5, CDAN1, MRPS30, ZPR1, COMMD3, CENPN, GINS2, BRI3, PGP, ELP3, VARS2, NARS2, ACTR2, TIMM10,
USP14, YARS2, PRPF3, OR4F16, CHAF1B, HNRNPM, SMN2, WRAP53, ATP5F1A, TPR, UROD, SMG7, DDX5, MRPL44, TELO2, RNASEK, CIT, BCLAF1, MRPL36, MED20, SSRP1, THAP11, WDR46, COX6C, CEP97,
TAF5L, CPSF6, SACM1L, RABGGTA, POP5, HDAC3, NOL12, HS6ST1, CEP57, HTRA2, KIRREL2, AARS1, PSMC1, AAMP, MED19, THOC5, DET1, GET4, PPP1R15B, TUBB4B, COG4, GET3, POLR2H, EIF3E, TFAM,
PRDX2, GTF3C5, PGD, RPS15, ROMO1, SNRNP200, NMT1, TSEN2, EIF3L, DDX52, NCAPD3, H4C15, CINP, INTS5, HOXA11, NAA15, METTL3, MOCS3, SNAPC3, NARS1, RPL10A, WEE1, CMTR1, CWC25, TARS1,
NAF1, PAXIP1, ARPC2, SAP30BP, NUBPL, H2AC20, NSA2, UTP15, RPL18A, ZNG1E, TAF1C, NEDD1, PLEKHG2, HSP90B1, GTF3C6, FDXR, SUMO2, TADA3, CEP85, PSMA4, BRCA1, CTNNBL1, ANKLE2, CLPSL2, RFK,
STIP1, SNIP1, HAPSTR1, PSMD2, HMGA1, CLCNKA, GFM1, SNRPA, STX5, AURKB, MAT2A, GPR61, MRPL39, PSMB6, TRNT1, XRCC6, RPS7, MRTO4, PPIL4, H3C13, OSBP, SUPT7L, RPL23A, PRPF39, SFSWAP,
CDC5L, SIN3A, WAC, CPSF4, MED27, SNUPN, MRPL21, PAK1IP1, MPHOSPH6, WBP11, YPEL5, ACTB, EPRS1, MTREX, VPS35, REX1BD, MED4, POP7, SAP18, MED9, HYPK, MRPS28, NAPA, GTF2H3, MRPL17,
RPS14, TRIM6-TRIM34, COPB1, MZT1, ADO, COG3, NPY4R, FOXD4L4, NAA38, ANAPC11, ZNHIT6, PYROXD1, SGF29, DCTN2, MYO1E, MRPL34, ATP5MF-PTCD1, SEC13, TAMM41, H2AC13, YJU2B, PKMYT1, HAUS8, BTAF1, FEN1,
SP2, MARCHF3, MRPL47, ETF1, ALG14, SCFD1, TEDC2, GGT1, POLE3, PGS1, PPP2CA, MFSD8, SF3B3, ABCF1, ATP5PB, CARD14, TAF7, RTEL1, KDM8, CCSER1, CCAR1, UTP4, NR2C2AP, NUP43, SRPRA,
POLE4, SYVN1, RPS6, UBE2K, RTF2, UBE2C, DDX47, SPRTN, GEMIN2, AK4, UBB, NOPCHAP1, SDE2, TEKT2, MEPCE, PLA2G1B, TOP1MT, PRKAR1A, TTI2, RNF26, MARS1, ANAPC15, WASHC2C, CFAP298, POLR2J,
SMARCB1, BCL2, METTL16, RRP1, RPLP1, CERS1, DCTN3, LINC03124, MRPS18C, SF3B6, ARGLU1, COX8A, NOL10, UQCRQ, MTRNR2L3, TXNL4B, EWSR1, PNKP, ADPRS, REV3L, PFN1, DNAJB13, RASSF3, CSNK2B, OIP5,
PISD, GRWD1, COG2, SEC61B, CCDC62, SCO2, MRPS25, MED7, RNF144B, DDI2, BAP1, AP2M1, TRIM74, CHTF8, SLC16A1, CNOT2, CWF19L2, CUL1, NSMCE4A, HAUS5, DNTTIP2, PTP4A1, METAP2, HMGB1, IPO9,
RPL17, DTL, STT3A, ATR, AHCY, SMPD3, PFDN1, RTF1, RPN2, STN1, CHD8, TMA7, KLK7, ILK, CMTR2, KCNRG, CRNKL1, TAF12, CHMP4B, NOL9, SRP72, RPN1, MRPL42, OGFR, TRAPPC12,
MED26, FUS, LRP5, TPRKB, BAG3, OGA, FTCD, CARS1, AHCTF1, MRPL10, MMS22L, TRIP13, PAM16, EMC2, EAPP, RAD50, EIF3K, CRKL, RTRAF, USP37, UFL1, H4C11, OGDH, RMI1, LSM10,
MRPL9, RPTOR, NUP88, TNPO3, CUL3, POLR2J3, ATP6V1A, THAP7, TICAM2, ELAC2, ZMAT2, ATG9A, PCDHA1, APRT, PSMG3, SKA3, DYNLL1, IBA57, MTRNR2L1, FAM124B, YEATS2, RNASE9, DUSP4, BOP1, LTO1,
IL1R2, KRTAP9-2, SLC39A7, WDR25, C4A, FIP1L1, GTF2E2, MTG2, NUTM2A, FASN, ZNF665, PTPRM, UNC50, EIF4A1, WASF2, BANP, SMG6, PNPO, DIRAS3, DAP3, TUBA3E, TTC27, NETO2, SNRNP40, MAP3K11,
SEM1, MALSU1, SRRM1, ATP6V1C1, DNAJB12, PPP1R2, ZNHIT2, ATP13A1, FASTKD5, SDHD, MRPS11, FAM86B2, TEFM, EMC1, SDHC, H3-3B, UPF2, ACTR10, IGFBPL1, ZNF574, FURIN, GARS1, RCOR2, PIK3IP1, PEX13,
HID1, MED22, LIG4, CNPY2, TBCD, TAF13, ERBB4, TMCO6, MRPL38, CCT6A, NDUFA13, VMA22, METTL5, POLE, TAF2, RPS3A, SP1, TMEM258, TACC3, EIF3M, PPP4R2, RACGAP1, UFSP2, DOLK, BRF2,
EEF1G, CHERP, TUBA1A, MRPL30, SNF8, FSAF1, HOXC9, SUPT4H1, TADA1, CENPK, GPX4, GRAP, KAT5, CYP4B1, E2F3, CDK11A, TRIM37, NDUFAF5, CASR, RPS9, IRS2, THG1L, POTEF, DPH6, CSE1L,
COA5, NGLY1, SLU7, YJU2, PSMA2, WDR24, MCM3, GEMIN6, DDOST, FPGS, MRPL28, TSR3, CCNC, MED29, UBE2S, DDX19B, CENPC, PIGS, BET1, NAPG, HOXD10, RFC1, EIF4G1, ASF1B, HASPIN,
GJB3, PRAMEF14, MRPS6, STIL, TSLIG2, STX4, TWNK, CDC37, ACTG1, PITRM1, MDC1, OLA1, AMD1, PDCL3, PDCD6IP, PIGW, PAPOLA, CALHM2, SIRT4, ZNF622, RNF19A, CCDC86, PSMG1, EIF5A, RPUSD4,
CNOT1, PSMD6, INTS10, DR1, DNAJB6, SYBU, RPAIN, CCDC12, ZNF705G, PRKRA, EIF4G2, VGLL2, H2AZ1, RHEB, N4BP2, CEP55, POP1, POMP, HOXD13, RPL36AL, FBXO5, EPX, PNPT1, LRRC2, POLR2G,
SNAPC4, IL17RC, FOXRED2, WDR4, DNAJC8, RAB43, MRPL12, NTSR1, RPGRIP1, ERCC2, NBAS, GABPA, HNRNPF, METAP1, RAC1, SF3B2, ZZZ3, PROK1, UQCRFS1, USP17L5, MYBBP1A, C19orf53, ARHGAP42, SNAP23, ADAT3,
PCYT1A, FCF1, VEZT, NDUFAB1, LRRTM3, SRFBP1, TAF1A, CKS2, CA5A, NDUFAF7, SLC16A11, MRPL54, MNT, MPV17L2, MRPL4, CABIN1, MASP2, VAMP4, FANCL, NDUFV1, ACOX1, AKIRIN2, ING3, ANKRD20A1, ZNF721,
ZNF148, CCNK, ELL, CDC26, SMIM13, SINHCAF, SP3, IQGAP2, TMEM79, CPSF1, NELFE, LGALS9B, RPE, TKT, STPG3, UBE2L3, FASTKD4, TCEA2, CFDP1, MFN2, PMF1, DNAJC17, PDCD2L, KCNQ2, ZNF407,
GTF3A, MED31, EPS8L2, TRMT61A, LAMTOR2, PMEL, TRIM65, MNAT1, RPL41, RUMY1, JMJD6, PIGQ, SEC61G, SEL1L, MMD, GALR3, TTLL1, NR2C2, P2RY1, ZEB2, COPS2, SDCBP2, COX17, RNF25, LIAS,
ACTL10, GADD45GIP1, SLC25A28, RSBN1L, ARID5B, TRIO, CHIC2, DLD, TMEM202, RPAP3, DYNLRB1, TAF10, PMM2, PDCD5, SNRPD2, SCUBE1, MTG1, CLASRP, EDAR, SMARCD1, CXCL17, FIS1, BCAS3, PPIH, RNF20,
RAB36, DCTN6, CDC25B, NUBP2, ATP5PD, NUP58, MIGA2, LITAF, KIF2A, PWP1, OR8I2, MRPS7, EHHADH, FKBPL, MTUS1, PALB2, PPP1R7, BNIP1, KRT14, FANCM, ARCN1, HOXA9, SPMIP6, SLC9A3, KCNA10,
SNAPIN, LPO, GNAT1, AFG3L2, SEC62, PAQR7, GHSR, TCERG1, ZNF217, GBF1, PCSK7, CAPN2, MRGBP, WARS1, NDUFS8, DYRK1A, SETD2, MCL1, OR5A1, SART1, NUFIP1, SPTSSA, DHX16, ATF4, ELOF1,
RIOK3, RPS19BP1, TRA2B, HAUS2, HORMAD2, UNC119, SCYL1, EXOSC9, OR4F4, UNC45A, TIMM13, MED23, CLTC, USB1, NUDT16L1, DGCR6L, INO80B, C1orf52, RAB10, ZBED4, COX4I1, CBX2, RNF40, FAM174C, NEMF,
CAMK2B, LRAT, PRELID1, MCMBP, TMEM41B, SARS2, PIK3R2, VDAC2, MARCHF6, RAB2B, MRPS14, RPS27A, MLX, CNOT3, DENND2C, NSUN4, CALM3, TSLIG3B, MRPL41, ADAMTSL4, PIM3, CAND1, UTP23, P2RX7, C17orf58,
TLCD3B, ACACA, TTN, UBE2Q1, TMEM53, FOXC1, CYBRD1, POLR3C, NCAPD2, PHF5A, TMED9, YTHDC1, LIN52, PSME3, CYB5B, RAB1B, MESD, RRP7A, NPM1, CLPS, DSN1, AP2A1, UBE2J2, ZNF839, MRPS10,
TNPO1, DNM1L, CAMLG, POLR3F, ATP6V1G3, PCDHA8, OR6C6, SPG21, CCRL2, CLPP, FDPS, BCL2L2-PABPN1, TIPE2, LRRC59, UBE2G2, INHBE, CUEDC1, ANXA5, TSSK2, STRIP1, TAF3, LRRC55, DRG1, PHF13, NUDT4,
COX15, WDR26, ANKRD52, CYP27A1, GP1BB, FICD, NBPF11, TSSK4, ANKRD42, REXO1, HECTD3, TM9SF3, LINS1, NUP205, METTL2B, DUSP7, DESI1, INTS12, KRTAP10-6, CCDC121, SYNPO2L, SBDS, UPK1A, NSL1, ADSL,
PUM3, DDX18, CHMP1B, CRLS1, SAMD4B, FDX1, OTULIN
